# LJP005 MCF7 3H-buparlisib-10

Organism: Homo sapiens
Source: Enrichr library LINCS L1000 Chem Pert
Set type: genes differentially expressed after treatment with a drug or compound
Resource: https://clue.io/

Up-regulated or higher (65):
- FOLR1 (folate receptor alpha)
- IGFBP5 (insulin like growth factor binding protein 5)
- OLFM4 (olfactomedin 4)
- CCDC28A (coiled-coil domain containing 28A)
- TGFBI (transforming growth factor beta induced)
- MX1 (MX dynamin like GTPase 1)
- IFITM1 (interferon induced transmembrane protein 1)
- SFTPB (surfactant protein B)
- EIF1AY (eukaryotic translation initiation factor 1A Y-linked)
- CHN1 (chimerin 1)
- KDM5D (lysine demethylase 5D)
- INPP4B (inositol polyphosphate-4-phosphatase type II B)
- ENTREP1 (endosomal transmembrane epsin interactor 1)
- IFI44L (interferon induced protein 44 like)
- GLUL (glutamate-ammonia ligase)
- GADD45A (growth arrest and DNA damage inducible alpha)
- SELENOP (selenoprotein P)
- ARID5B (AT-rich interaction domain 5B)
- AKAP8L (A-kinase anchoring protein 8 like)
- HMOX1 (heme oxygenase 1)
- APOD (apolipoprotein D)
- WNT5A (Wnt family member 5A)
- PCCA (propionyl-CoA carboxylase subunit alpha)
- SERPINA1 (serpin family A member 1)
- H1-2 (H1.2 linker histone, cluster member)
- DAPK1 (death associated protein kinase 1)
- PROM1 (prominin 1)
- DDX3Y (DEAD-box helicase 3 Y-linked)
- GDF15 (growth differentiation factor 15)
- TSPAN6 (tetraspanin 6)
- FOXO4 (forkhead box O4)
- RPS4Y1 (ribosomal protein S4 Y-linked 1)
- IFI27 (interferon alpha inducible protein 27)
- SLC6A14 (solute carrier family 6 member 14)
- SERPINE1 (serpin family E member 1)
- SPTBN1 (spectrin beta, non-erythrocytic 1)
- H2BC8 (H2B clustered histone 8)
- SERPINA3 (serpin family A member 3)
- APOE (apolipoprotein E)
- CDKN1C (cyclin dependent kinase inhibitor 1C)
- BST2 (bone marrow stromal cell antigen 2)
- MET (MET proto-oncogene, receptor tyrosine kinase)
- PAN2 (poly(A) specific ribonuclease subunit PAN2)
- ALDH1A1 (aldehyde dehydrogenase 1 family member A1)
- CD59 (CD59 molecule (CD59 blood group))
- TRIM2 (tripartite motif containing 2)
- MKRN1 (makorin ring finger protein 1)
- JUN (Jun proto-oncogene, AP-1 transcription factor subunit)
- EPS8 (EGFR pathway substrate 8, signaling adaptor)
- HEY1 (hes related family bHLH transcription factor with YRPW motif 1)
- TMEM176B (transmembrane protein 176B)
- TXNIP (thioredoxin interacting protein)
- GABRP (gamma-aminobutyric acid type A receptor subunit pi)
- H2AC6 (H2A clustered histone 6)
- SOX4 (SRY-box transcription factor 4)
- DEPP1 (DEPP autophagy regulator 1)
- PTPN6 (protein tyrosine phosphatase non-receptor type 6)
- ENPP2 (ectonucleotide pyrophosphatase/phosphodiesterase 2)
- SNCA (synuclein alpha)
- NES (nestin)
- SERPING1 (serpin family G member 1)
- TRIM22 (tripartite motif containing 22)
- TNFSF10 (TNF superfamily member 10)
- TFF3 (trefoil factor 3)
- FUCA1 (alpha-L-fucosidase 1)

Down-regulated or lower (46):
- RRS1 (regulator of ribosome synthesis 1)
- S100A9 (S100 calcium binding protein A9)
- DIPK1A (divergent protein kinase domain 1A)
- ADRB2 (adrenoceptor beta 2)
- GREM1 (gremlin 1, DAN family BMP antagonist)
- PSIP1 (PC4 and SRSF1 interacting protein 1)
- PRKAR2B (protein kinase cAMP-dependent type II regulatory subunit beta)
- DNAJA1 (DnaJ heat shock protein family (Hsp40) member A1)
- NUAK1 (NUAK family kinase 1)
- CAST (calpastatin)
- CXCL8 (C-X-C motif chemokine ligand 8)
- STAT3 (signal transducer and activator of transcription 3)
- SRSF6 (serine and arginine rich splicing factor 6)
- FABP4 (fatty acid binding protein 4)
- PPAT (phosphoribosyl pyrophosphate amidotransferase)
- HCAR3 (hydroxycarboxylic acid receptor 3)
- REEP5 (receptor accessory protein 5)
- S100A8 (S100 calcium binding protein A8)
- ZEB2 (zinc finger E-box binding homeobox 2)
- TUBB6 (tubulin beta 6 class V)
- CTSK (cathepsin K)
- SCAND1 (SCAN domain containing 1)
- DCUN1D4 (defective in cullin neddylation 1 domain containing 4)
- SDC1 (syndecan 1)
- C6orf62 (chromosome 6 open reading frame 62)
- GLIPR1 (GLI pathogenesis related 1)
- THBS1 (thrombospondin 1)
- S100A7 (S100 calcium binding protein A7)
- CSTA (cystatin A)
- LRRC15 (leucine rich repeat containing 15)
- SPP1 (secreted phosphoprotein 1)
- DEGS1 (delta 4-desaturase, sphingolipid 1)
- LPL (lipoprotein lipase)
- CCNE2 (cyclin E2)
- CLC (Charcot-Leyden crystal galectin)
- MPO (myeloperoxidase)
- CTSG (cathepsin G)
- CALM1 (calmodulin 1)
- EVI2A (ecotropic viral integration site 2A)
- CA2 (carbonic anhydrase 2)
- AZU1 (azurocidin 1)
- G0S2 (G0/G1 switch 2)
- SCG2 (secretogranin II)
- XIST (X inactive specific transcript)
- CX3CR1 (C-X3-C motif chemokine receptor 1)
- MAT2A (methionine adenosyltransferase 2A)
